# PMF1-BGLAP

Organism: Homo sapiens
Source: Harmonizome dataset LINCS L1000 CMAP CRISPR Knockout Consensus Signatures
Set type: gene perturbation
Association: gene-gene associations by differential expression of gene A following perturbation of gene B
Measurement: gene expression by L1000 assay

PMF1-BGLAP readthrough (NCBI Entrez Gene Database, 100527963)

Increased expression (250):
MEF2C, GNAS, SCGB2A1, FRS2, NFATC3, LY6E, YBX3, GSTP1, KLF6, MUC5B, TNFRSF10B, PEG10, CCN2, OXA1L, ADGRG2, AUTS2, OXTR, SFTPB, TMSB15A, TPBG, CHI3L1, CRABP2, TCTA, LIMCH1, FOLR1,
SFTPA2, REEP1, LPCAT1, CYP4B1, PPP1R15A, PXDN, GPNMB, IFI44L, MMP2, SCGB1D2, TNNC1, RFTN1, LMO2, SLC34A2, INAVA, EFNA1, LAT2, LRPAP1, PODXL, ZBED2, CCNA2, TRIB3, FBN2, PLK2, ACTA1,
SOX11, NKX2-1, SIRPA, KRT7, DAPK1, SNX7, KLK5, SLIT2, PTN, FN1, RGS16, HYOU1, NFKBIE, CX3CL1, TLCD3A, MEG3, CP, MYBPC1, CHAC1, IFITM3, FNDC3B, IRAK1, SFTPD, PON3, ECM1,
CADM1, VEGFA, MYH9, C1QA, BEX1, FBXW7, FMOD, PTPRE, TNNC2, PSMD2, PLD3, KLHL41, PLXND1, PRDX1, BCAP31, DKK2, ISG15, COL2A1, MYL2, BLTP2, CHST1, IER5, TNFRSF1A, RAPGEF2, PSAP,
SIRT3, DNAJA1, XIC, CD55, MUC16, MYH10, PAM, TUBB4B, POLR2L, MLF2, ETV5, EMX2, PNMA2, SIX1, TRIP6, FGFR1, FOXG1, ALAS1, CKM, EXT1, CAPG, TNNT1, LDOC1, PUM1, SPINK2,
RGS3, TPPP3, RBPJ, TTN, GOLM1, IGF2R, RPN2, SEC14L1, SLC25A6, CLDN10, SERPINH1, STIP1, OBSL1, SH3BP4, MAST4, ADGRF5, IER2, PPP4R1, RRAGD, A2M, DRAM1, HLA-B, ZNF711, IFIT3, CKAP4,
PLCH1, VPS72, DCLK1, PCGF3, C1QB, MTUS1, TIMM22, ABHD2, GAB2, DACH1, MYL1, U2AF1, TYMS, ADAR, CSF1R, IFI6, TNIP1, PIEZO2, CRABP1, GADD45A, IL13RA2, HOPX, ADGRA3, PKM, LAPTM5,
APLP2, TNS3, TENM3, SIK1, PTP4A3, ZDHHC11, AURKB, ITGAM, KIDINS220, PBX3, COPA, CHD4, EIF4H, AP3D1, ARHGAP44, SETD5, MX1, CXCL10, NEFM, PMM2, ENC1, SLC43A3, TIMP2, TIMP1, MEOX2,
BMP2, OLFM1, CDH12, WFDC2, AGAP1, ACTN4, INHBA, CASP10, WBP4, SNRPB, CDC42EP1, MAN2A1, THBS4, HSPA6, FGF9, HLA-C, GPX1, ITSN2, SPRY4, PTPN13, RUNX1, DLK1, RBFOX2, TPM3, RASGRP3,
CREB5, DKK1, WASL, KIF2C, LAMP1, PEA15, HSPA5, PRKD2, AMOTL2, ARHGEF7, HSPB8, OAS3, FDPS, CIT, TNFSF10, CXCR4, EIF6, SPIN1, FSTL1, RABAC1, GAS2, AMPH, PEG3, WARS1, BRD4

Decreased expression (250):
TXNDC9, KLRB1, GPX2, ADIRF, AKR1B10, TMT1A, CLC, ZNF589, AKR1C3, OLFM4, LXN, PIR, NELL2, TOB1, ADD3, JCHAIN, ZBTB18, IL7R, CXCL12, MMD, LTF, ADI1, PRKACB, IARS2, ARHGAP15,
GNG11, ABHD4, HEPH, UGT2B28, NQO1, KRT20, PDCD4, FABP1, LEPR, TENT5C, GPA33, LIPT1, TSNAX, BAG2, SERPINF1, ITK, MAL, DNASE1L3, CXCL5, PLK1, TFPI, GREM1, LYRM1, RPA3, SORD,
NUDT11, ABCG2, COMMD8, SERPINA3, HMGN4, ERAP2, GZMK, GPM6B, GATA2, CSTA, NMB, ZG16, SRGN, S100P, PPP2R3C, RARRES2, CXCL14, CYP1B1, DCXR, NAT1, PLEKHF2, MAF, CD2, STEAP1, LGALS13,
SERPINE2, EFEMP1, LYZ, ARL4A, VCAM1, DIPK1A, AOC1, RB1, WFDC1, UGT2B15, SHLD2, NID2, TMEM38B, XK, PHYH, NAAA, DEFA4, BIRC3, ADAMDEC1, PDE1A, BASP1, CD96, HSD11B2, CDCA4, MAT2B,
TMEM126B, CD3E, GIN1, PRKCA, SAR1B, TPK1, ITGAE, CST7, RAB21, SEC23A, RAB29, PTGDS, MAD2L1, PLN, RUBCNL, ACTR6, GNG12, THBS1, SFRP4, DCK, SORBS1, DLEU1, SLC26A2, FAM162A, NTS,
TARP, TNFAIP8, HOXA10, PF4, KYNU, FECH, TDP2, PLGRKT, ANPEP, PPP1R2, GALC, CCL19, DACT1, LPAR6, CTNNAL1, GZMA, PPBP, SPINK4, GATM, CHST2, GZMB, NSL1, SLC4A4, MPC2, PRKAR2B,
CPA3, TMEM106B, RLIG1, PTCH1, H2AC6, CDC42, SLC26A3, CCR7, CLCA1, PRF1, RSL24D1, IGFBP4, PAK1IP1, IMPA1, NPY1R, IL18RAP, ERI2, SERINC5, CAMP, PLCD1, ANKMY2, AK4, CD48, LPXN, PIK3IP1,
MPO, THAP11, NGRN, FAM171A1, LGALS4, TIMP4, THBD, CD177, SKP1, CLMN, IL2RG, DAXX, CSF2RB, SFRP1, CD3D, SLC25A14, ANKRD49, ABCA8, ADH5, FYB1, CAPZA2, LEF1, PRIM1, ABCC4, DCUN1D1,
COPS4, PLPP1, SLA, RPL39L, GPR171, KLHL21, REG1A, FEZ1, PIK3CB, RELB, EAPP, HTATIP2, OSBPL8, PDCD10, CD36, RARRES1, C7, ERCC8, SORL1, EPB41L4B, KAT2B, LY75, KLRK1, PPP3CA, CYB5R4,
CREBL2, TNFRSF25, ECI2, PI3, IKZF1, MAOA, PDSS1, LEFTY1, TFDP2, JAG1, CHMP6, AKR1C2, TM4SF4, PTER, S100A12, MTARC2, SLC16A4, PPP3CB, CFD, CAVIN3, HBD, CBR4, SIRT5, WNT5A, COQ8A

Link: https://ncbi.nlm.nih.gov/gene/100527963
